# Parkinson's Neurons (Mutant GBA) 33 Day Differentiation GSE62642

Organism: Homo sapiens
Source: Enrichr library RNA-Seq Disease Gene and Drug Signatures from GEO
Set type: genes differentially expressed between conditions of a GEO RNA-seq study
Resource: http://www.ncbi.nlm.nih.gov/geo/

Up-regulated or higher (496):
ABHD2, ABLIM1, ACADVL, ACTA2, ACTB, ACTN1, ACTN4, ADAM9, ADD3, AHNAK, AKAP12, AKAP9, AKIRIN1, ALDH1A1, ALDH7A1, ALDH9A1, AMOTL1, ANK2, ANKRD52, ANO4, ANTXR1, ANXA1, ANXA2, ANXA5, ANXA6,
AP2M1, AP3B1, APCDD1, APLP2, APOE, APP, ARF3, ARL4C, ARMC3, ASS1, ATP1A1, ATP2B4, ATP6AP2, B2M, BAMBI, BMP7, BSG, C1QTNF3, C4A, C5orf15, CA12, CA2, CACHD1, CADM1, CADPS2,
CALCA, CALD1, CALM2, CALR, CALU, CANX, CARTPT, CAST, CAVIN1, CBLN1, CCDC80, CCN1, CCN2, CCT2, CD164, CD44, CD47, CD59, CD63, CDC20B, CDC42, CDC50A, CDH2, CDH6, CDHR3,
CDK6, CDKN1A, CDKN2B, CELSR1, CEMIP2, CETN2, CFAP126, CFAP43, CFB, CFH, CHD5, CHPF, CIMAP3, CKAP4, CLDN6, CLIC6, CLMN, CLSTN2, CLTC, CLU, CNN2, CNTNAP2, COL11A1, COL12A1, COL18A1,
COL1A1, COL1A2, COL26A1, COL2A1, COL4A1, COL4A2, COL4A5, COL4A6, COL5A1, COL5A2, COL6A1, COL6A2, COLEC12, COPB1, COPB2, COTL1, CP, CPVL, CRABP1, CREB3L2, CRISPLD1, CTNNA1, CTNNB1, CTSA, CTSB,
CTSD, CTSH, CXXC5, CYB5R1, DAG1, DAP, DCN, DDAH1, DDR1, DHCR24, DKK2, DNAAF1, DNAH9, DRC9, DST, ECPAS, EDIL3, EFNB2, EIF3A, EIF4G1, ELN, ENAH, EPHA7, ERBB2, ERGIC1,
ERLIN2, ERRFI1, EXT1, F3, FAT1, FBLN5, FBN1, FBN2, FGFR1, FGFR2, FKBP10, FKBP9, FLNA, FLNB, FLNC, FNDC3B, FOSL2, FOXJ1, FSTL1, FZD6, GALNT1, GALNT10, GALNT2, GDE1, GJA1,
GLG1, GNG12, GNS, GOLM1, GOLM2, GP2, GPC3, GPC4, GPX8, GRAMD2B, GRIK3, GRN, GRSF1, GSTP1, HACD3, HDLBP, HEG1, HIF1A, HK1, HMGA2, HNRNPF, HS2ST1, HSP90AA1, HSP90B1, HSPA4,
HSPA8, HSPD1, HSPG2, HSPH1, HTRA1, HYDIN, ID1, ID2, ID3, ID4, IER3, IFITM1, IFITM3, IFT57, IGF1R, IGF2, IGF2R, IGFBP3, IGFBP4, IGFBP7, IL13RA1, IL13RA2, IL17RD, IL6ST, INPP5F,
IQGAP1, IRS1, ITGAV, ITGB1, ITGB5, ITM2B, ITM2C, ITPKB, JAK1, KDELR1, KDELR2, KIF26B, KIF3B, KIRREL1, KITLG, KRT18, KRT19, KRT8, KTN1, LAMA1, LAMB1, LAMB2, LAMC1, LAMP1, LAMP2,
LAPTM4B, LDLRAD4, LGALS3BP, LGR4, LIMA1, LIPA, LMNA, LOXL1, LPP, LRATD2, LRP1, LRP10, LRRN1, LTBP1, LUM, LZTS1, MAB21L2, MAN2A1, MAOB, MAPK15, MATN2, MCAM, MCFD2, MEIS2, MEST,
MFAP2, MLEC, MLF1, MMP14, MPZL1, MRC2, MSN, MSX2, MT-ATP6, MT-CO2, MT-CO3, MT-CYB, MT-ND1, MT-ND2, MT-ND3, MT-ND4, MT-ND4L, MT-ND5, MT-ND6, MTATP6P1, MXRA8, MYH9, MYL12A, MYL12B, MYL9,
MYOF, NAP1L1, NEDD9, NEFL, NEFM, NFE2L1, NHSL1, NOTCH2, NPM1, NPTN, NQO1, NRP2, NT5C2, NTN1, NTRK2, NTRK3, NUDC, OGFRL1, OLFM1, ONECUT2, ONECUT3, OSBPL1A, P3H2, PALLD, PARM1,
PBXIP1, PCDH7, PCDHA10, PCDHGB4, PDIA4, PDLIM1, PDLIM5, PDPN, PDZD8, PFKP, PHLDA1, PKM, PLEC, PLEKHG4B, PLS3, PLTP, PLXDC2, PLXNA4, PLXNB2, PLXNC1, PMEL, PON2, PPM1H, PRCP, PRDX1,
PRDX3, PRNP, PROM1, PRPH, PRPS1, PRSS23, PSAP, PSENEN, PTGFRN, PTPRG, QPRT, RAB11FIP1, RAB31, RAB7A, RAI14, RAP1B, RBM47, RBMS1, RCAN1, RCN1, RGS5, RHOU, RIMBP2, RP11-467J12, RPE65,
RPL41, RPLP1, RPN1, RPN2, RPS2, RPS6, RRBP1, RSPH1, RSPH4A, RSPO3, SAMD11, SARAF, SC5D, SCG2, SDC2, SEC23A, SELENOP, SEMA3C, SERF2, SERPINE1, SERPINE2, SERPINH1, SESN3, SH3GLB1, SHC3,
SHROOM3, SHTN1, SLC13A4, SLC16A1, SLC16A9, SLC38A10, SLC39A7, SLC39A8, SLC3A2, SLC4A2, SLC5A3, SLC7A6, SLC7A8, SLIT2, SLIT3, SNTB1, SOST, SPAG6, SPARC, SPART, SPATS2L, SPOCK1, SPTBN1, SQSTM1, SSB,
ST13, STAT3, STOML3, STT3B, SULF1, SV2C, SYNM, TAC1, TAGLN, TBC1D9, TCTN1, TENM2, TENM3, TGFBI, THBS1, TIMP2, TIMP3, TLN1, TLN2, TM9SF2, TM9SF3, TMBIM6, TMED2, TMED9, TMEM106C,
TMEM123, TMEM231, TMEM263, TMEM59, TMEM64, TMEM65, TMOD3, TMSB4X, TNIK, TPBG, TPM1, TPM2, TPM4, TPP1, TPPP3, TRAM1, TRPM3, TSPAN2, TSPAN3, TTC17, TTR, TUBA1C, TUBB4B, TUBB6, TXNDC5,
TXNRD1, UBB, UNC5C, UNC5D, VASN, VAT1L, VCL, VGF, VGLL4, VIM, VSTM2L, WDR1, WIF1, WLS, WNK1, WNT2B, WWC1, XPR1, YAP1, ZMYND10, ZNF106

Down-regulated or lower (496):
UBA1, PLK2, DMRTA2, DPYSL5, PODXL2, SLC38A1, ATP1A3, BIN1, PNISR, BPTF, GAPDH, GNB2, PGK1, NSG2, PPP2R2B, EEF1G, SEZ6L, MSANTD3-TMEFF1, NKTR, EIF3L, SOX4, MCM7, OGA, PRPF8, ARHGAP33,
GABBR1, BAZ2A, HK2, BAG6, CLASP2, CALB1, PAM, NSG1, PHF21B, CHN2, SNRNP70, CELF4, XRCC6, B4GALNT4, MICAL1, CHD2, ARID1A, TH, TRIM28, GPM6A, SBF1, MAP1B, CAPRIN1, NR2F1, NPIPA1,
CSDE1, PABPN1, YBX1, PANK3, KDM6B, RPL5, RPL6, VPS13C, CLASP1, NCAN, NSD3, NSD2, H3-3A, TSC22D1, DCLK1, POMC, PLXNA1, MLLT11, TUBB2B, PLD3, TRO, CXXC4, ARF4, PRKACB, HMGB1,
RTN3, TLE5, MCL1, TERF2IP, SETD5, NOVA2, CHGB, MTRNR2L8, DLK1, LENG8, TLE1, SSR2, HSPA1B, KIF21B, CLIC1, HMGCS1, VAMP2, PBX2, EIF4A2, SLC38A2, MEX3A, STMN1, ZNF664, HNRNPH1, PCDHGB6,
ATXN7L3B, FXYD6, TAGLN3, PKD1, SYT13, ACTR1A, YWHAQ, MARCKS, TPT1, RASA4, PCSK1, DCTN2, MAP4K4, NDRG4, EIF3F, CASD1, GDI1, CFL1, CIRBP, CELSR3, PLXNA3, RGS2, MSI1, SRRM2, RPS8,
RPS27, PCDHB2, MYO6, TFPI2, SMARCC2, KIF5B, DCAF7, PKIA, SYT4, CCNI, MTRNR2L12, RBMX, HNRNPD, EEF1A1, CACNA2D1, POSTN, SSBP3, TSHZ1, RPL4, SCD, CCNL1, STXBP1, FADS1, GPC2, MAGED4B,
SERINC1, RPS3A, TOP2B, RPS4X, NRXN1, TMSB10, EPB41, RPL18, PHC1, GTF2IP4, VANGL2, SMARCA4, SBK1, PCBP4, SYT7, RNF44, ZNF532, TCAF1, EIF4A1, TPI1, ARRDC3, PTPRN, CGA, PRDX2, TUBA1B,
KMT2E, ADGRG1, NACA, GPI, SCN3B, SLC25A6, INA, FARP1, MTCL2, DLG5, HNRNPK, SLC1A2, SLC44A2, GRIA2, HIP1R, RPL3, EFNB3, AC138969, MAPT, ZMIZ1, NONO, CELF2, RPL14, CPE, ARHGAP21,
PLEKHA6, TXNIP, NREP, EPHB2, CRABP2, IER2, IGFBP2, VAV2, DDX17, ODC1, SMARCC1, JUN, DCHS1, GAP43, GNAS, SGSM2, DNER, HSP90AB1, TUBB3, GTF2I, MAGED4, XBP1, FOS, ATXN2L, VAT1,
ELAVL3, KCND3, RACK1, MYT1, ELAVL4, RPL10, PLCG1, CPNE1, C1QL1, PTP4A1, FADS2, SRSF11, FNBP1L, ARNT2, NES, AKAP8L, WDR6, RBFOX2, RALGDS, CCNL2, CNTN2, TTC3, PTMA, NUMA1, COL6A3,
RPL30, FZD1, POU2F2, LDB1, SEZ6L2, HSPA5, RPL9P8, RP11-382A20, EIF5, KIF1B, IGFBP5, HMGN1, HNRNPDL, PARP6, PSD, HNRNPA3, MAST2, GABRR1, HDAC6, DYNC1I2, KLC1, SLC25A36, MDGA1, CLK1, ST18,
PTPRS, NACAD, PCDHGC3, AUTS2, PCBP2, MT-CO1, SRSF2, MAGED2, EEF1A2, PACS2, MAP6, L1CAM, ILF3, DNAJB2, RPL7A, HMGCR, EWSR1, EIF1, RPS11, SNRNP200, BTBD3, EIF4G2, RUFY3, LUC7L, RUNDC3A,
CSNK1E, PTMS, KHDRBS1, CBX3, RBM25, ACTG1, DCX, ST8SIA2, ATF4, PATZ1, RBM39, DDX39B, NOVA1, MAP2, JPT1, CD24, BRD2, SRSF5, GNAO1, FDFT1, TLCD3B, GPM6B, ALDOA, ATN1, FEZF1,
SLIT1, HES6, KIF5A, PRRT2, NNAT, CHD7, NCAM1, GPC1, MSL1, MADD, MATR3, TSPAN13, CELF3, MIDN, SYT1, PPDPF, BSCL2, ZMIZ2, RAD21, LMX1A, CORO1C, TUBB2A, NGRN, CCDC88A, KIF3C,
UBC, PHC2, POU3F2, DCTN1, HNRNPA0, SYT11, POLR2A, SCG5, LRP8, CHGA, TUBA1A, NISCH, HNRNPA2B1, USP22, DPYSL4, MAST1, CBFA2T2, LBH, PLXNB1, ACVR2B, SRRM4, GNG2, WDR82, VCAN, SLC35E2B,
DPYSL3, CKB, PRRC2A, AFDN, GNB1, SMARCE1, DLGAP4, HP1BP3, ATP5F1B, XPO1, DDX5, PTPRO, PRR36, AP2B1, ZFAND5, HDAC2, RPL13A, HNRNPA1, DDC, CEP170, CHD4, RCOR2, MYEF2, RPL32, CELSR2,
RPS23, LMO4, ADCYAP1, CD200, OBSL1, DLG4, SUGP2, TUBB, LMX1B, ENO2, CADM3, TPH1, SULF2, AKT1, EGR1, H1-10, GNAI2, PTPRD, GSE1, SCG3, SHC2, SPAG9, NR4A2, DDAH2, TNPO2,
MEX3B, STMN2, DBN1, DLL3, TIA1, ARK2C, HERC2P2, WSB1, APLP1, PBX1, PRRC2B, PFN2, STMN4, RPL13, NRCAM, RPS24, PTOV1, SOX11, LMO3, H3-3B, CYTH2, TGFBR1, CRMP1, DCC, PDE4D,
EEF2, RBBP4, SRSF3, BASP1, CLIP3, PTPRF, AP000769, NFASC, ATCAY, ADAMTS15, RIMS3, APC2, HNRNPH3, FOXP4, MDK, EIF3H, RBM5, SPTAN1, RAB3B, KIF5C, APBB1, DDX3X, SREBF2, PITX2, SF1,
USP11, MATCAP1, EVL, SLC18A1, SF3B1, ACAP3, ARRDC4, TP53I11, PTPRZ1, PDZD4, CHD3, SET, MAZ, MARCKSL1, CDK5R1, PLEKHA5, SFPQ, HMGN2, RPL15, RPS3, HNRNPC

Study: GSE62642
